Doxycycline (monohydrate)_NCI-H596
Homo sapiens, Harmonizome dataset Tahoe Therapeutics Tahoe 100M Perturbation Atlas

Doxycycline (monohydrate) perturbation in NCI-H596 cell line (Tahoe Therapeutics)

Set type: drug perturbation
Association: gene-drug perturbation associations by differential expression of gene following drug perturbation
Measurement: gene expression by RNA-seq

Increased expression (31):
SERPINE1, NKD1, ROBO1, NAMPT, PGK1, RERE, KMT2C, DCBLD2, HERC4, KMT2E, MMAB, TAS2R14, PDE4D, ETNK1, ASPH, ROBO2, DST, RIGI, ESYT2, FNDC3B, COL5A2, JMJD1C, IMMP2L, ITGB1, TRIO,
AGAP1, GPC6, FN1, EGFR, AREG, HSP90AA1

Decreased expression (31):
GAPDH FTL PABPC1 EFNA5 HSPA5 TMSB10 PDE10A CANX VIM RPS6 ERO1A CD55 RPS8 CNOT2 HSP90B1 RPL35A ENO1 ELL2 GOLGA4 NALF1 IGFBP3 EXT1 MED13L TXNRD1 SERPINE2
OGA SLC38A1 RBM39 PTMA COL8A1 PRRC2C
